Organism: Homo sapiens
Source: Enrichr library LINCS L1000 Chem Pert
Set type: genes differentially expressed after treatment with a drug or compound
Resource: https://clue.io/

Up-regulated or higher (46):
IL6ST ALOX5AP PROS1 CRB1 MAP7D3 PSMD9 ZNF668 CDK18 RAB11FIP2 BRCA2 ACO2 CPNE6 CELF2 CACYBP DDX17 CASKIN2 BAZ2A DKC1 ACSL5 CBLB NOS2 DENR CDH2 GATA3 ISYNA1
AGK PLXDC1 CEP97 DDAH1 AKAP9 CCL18 KIF5B GTSE1 EXT1 FOXI1 HNRNPA3 CLCA2 DICER1 FPGS PARM1 CPA2 GP9 CYP39A1 VIPAS39 MAGOHB TRAM2

Down-regulated or lower (64):
- ACTB (actin beta)
- ADAMTS8 (ADAM metallopeptidase with thrombospondin type 1 motif 8)
- ADCY9 (adenylate cyclase 9)
- AGL (amylo-alpha-1,6-glucosidase and 4-alpha-glucanotransferase)
- AP1M2 (adaptor related protein complex 1 subunit mu 2)
- APMAP (adipocyte plasma membrane associated protein)
- ASPH (aspartate beta-hydroxylase)
- ATG3 (autophagy related 3)
- ATP6V0C (ATPase H+ transporting V0 subunit c)
- ATXN10 (ataxin 10)
- ATXN2L (ataxin 2 like)
- AURKA (aurora kinase A)
- BAIAP2 (BAR/IMD domain containing adaptor protein 2)
- BMAL1 (basic helix-loop-helix ARNT like 1)
- BRAP (BRCA1 associated protein)
- CASP1 (caspase 1)
- CCNB1 (cyclin B1)
- CDC14B (cell division cycle 14B)
- CEND1 (cell cycle exit and neuronal differentiation 1)
- CLCNKB (chloride voltage-gated channel Kb)
- CSF2RA (colony stimulating factor 2 receptor subunit alpha)
- CUL9 (cullin 9)
- DCAF6 (DDB1 and CUL4 associated factor 6)
- DOCK6 (dedicator of cytokinesis 6)
- DPYSL4 (dihydropyrimidinase like 4)
- DTX2 (deltex E3 ubiquitin ligase 2)
- EHD2 (EH domain containing 2)
- ENPP1 (ectonucleotide pyrophosphatase/phosphodiesterase 1)
- EPHA3 (EPH receptor A3)
- EPS15 (epidermal growth factor receptor pathway substrate 15)
- FAM53B (family with sequence similarity 53 member B)
- FERMT2 (FERM domain containing kindlin 2)
- FOXG1 (forkhead box G1)
- GFAP (glial fibrillary acidic protein)
- GPAA1 (glycosylphosphatidylinositol anchor attachment 1)
- GZMK (granzyme K)
- HEMK1 (HemK methyltransferase 1, mitochondrial release factors N(5)-glutamine)
- HNRNPH2 (heterogeneous nuclear ribonucleoprotein H2)
- HUNK (hormonally up-regulated Neu-associated kinase)
- IL13RA1 (interleukin 13 receptor subunit alpha 1)
- IPO7 (importin 7)
- IRS1 (insulin receptor substrate 1)
- ITCH (itchy E3 ubiquitin protein ligase)
- ITGA7 (integrin subunit alpha 7)
- LDLRAP1 (low density lipoprotein receptor adaptor protein 1)
- LLPH (LLP homolog, long-term synaptic facilitation factor)
- LMO4 (LIM domain only 4)
- MAB21L1 (mab-21 like 1)
- MTCL1 (microtubule crosslinking factor 1)
- NFX1 (nuclear transcription factor, X-box binding 1)
- NPRL3 (NPR3 like, GATOR1 complex subunit)
- NR0B1 (nuclear receptor subfamily 0 group B member 1)
- NR0B2 (nuclear receptor subfamily 0 group B member 2)
- NRXN3 (neurexin 3)
- PTPRC (protein tyrosine phosphatase receptor type C)
- RANBP9 (RAN binding protein 9)
- SKIC2 (SKI2 subunit of superkiller complex)
- SOS2 (SOS Ras/Rho guanine nucleotide exchange factor 2)
- TAF1D (TATA-box binding protein associated factor, RNA polymerase I subunit D)
- TBC1D15 (TBC1 domain family member 15)
- ZSWIM1 (zinc finger SWIM-type containing 1)
- ZWILCH (zwilch kinetochore protein)
- ZWINT (ZW10 interacting kinetochore protein)
- ZXDC (ZXD family zinc finger C)

Set: CPC017 HEPG2 6H-rev-5901-10.0
